BRD-K64642496_-666_MCF7_24.0_h_40.0_um
Homo sapiens, Harmonizome dataset LINCS L1000 CMAP Signatures of Differentially Expressed Genes for Small Molecules

Set type: small molecule perturbation
Association: gene-small molecule associations by differential expression of gene following small molecule perturbation
Measurement: gene expression by L1000 assay

Increased expression (186):
1060P11.3, AARS1, ANXA1, ARHGEF2, ASNS, ASS1, ATF3, ATF4, ATF6, ATP2B1, BHLHE40, BTG1, CARS1, CAST, CBLB, CBS, CCNB1IP1, CCND2, CD163, CD24, CD44, CD55, CD93, CDC34, CDH1,
CDK7, CDKN1A, CEBPG, CHAC1, CHMP4A, CLIC4, COL15A1, CTSL, CXCL9, DDIT3, DDIT4, DNAJB9, DNAJC10, DSC2, DUSP1, DUSP4, DUSP5, ECPAS, EHF, EIF4B, ELN, EPAS1, EPHX1, EPRS1, FTH1,
FXYD5, FYN, GAA, GAB2, GADD45A, GARS1, GATAD1, GCLC, GCLM, GFPT1, GRB10, H2AC6, H2BC21, H2BC8, HERPUD1, HLA-DQA1, HMOX1, HSPA5, HSPA6, HYOU1, IARS1, ICAM1, IER5, IFRD1, IGFBP4,
IMPDH2, KDM7A, KIF2A, KIZ, KLF4, KLK6, KRT23, KRT7, KRT81, LAMP3, LCN2, LRPPRC, LRRC8D, MAL, MARS1, MFAP5, MMP7, MVP, MXI1, NEBL, NFIL3, NFKBIA, NIBAN1, NR2C1, NT5E,
NUCB2, NUPR1, PELI1, PFDN2, PHGDH, PIK3R3, PLPP2, PMAIP1, PPP1R15A, PRAF2, PSAT1, PTP4A1, RAD50, RANBP2, RAP1GAP, RCN1, RGCC, RIOK3, RIOX2, RND3, RNF19B, RPS6KA2, RSL1D1, RYBP, S100A8,
S100P, SARS1, SAT1, SH3YL1, SHMT2, SIK3, SLC1A4, SLC38A1, SLC39A8, SLC3A2, SLC7A11, SLC7A5, SLPI, SNHG32, SOX4, SPON2, SQSTM1, SRGN, STC2, SUPT3H, TARS1, TAX1BP1, TCEA1, TES, TGFA,
TGIF1, TIMP1, TIPARP, TKT, TNFRSF17, TP53, TRIB1, TRIB3, TRIM16, TRIM2, TSC22D3, TSKU, TSPAN12, TXNRD1, UPP1, VAV3, VEGFA, VPS28, WARS1, WDR45, WIPI1, WSB1, XPOT, YARS1, YBX3,
ZBED2, ZFAND1, ZFAND5, ZFP36, ZHX2, ZIC1, ZKSCAN1, ZMAT3, ZNF146, ZNF292, ZNF91

Decreased expression (229):
ABCC6 ABHD2 ACOT7 ADH1B ADH5 AGR2 AKT1 ANGPT1 ARL6IP1 ASCL1 ASF1B ATAD2 ATF5 AURKB B3GNT1 BAG3 BIRC5 BLM BRCA1 C7 CALM1 CCNA2 CCND1 CCND3 CCNE2
CCNF CD58 CDC25A CDC45 CDC6 CDCA4 CDCA8 CDK1 CDK2 CDKN3 CENPM CENPN CEP55 CHAF1A CHEK1 CKS1B CRYZ CXCL14 DBI DCK DDX3Y DEK DHFR DKK3 DLGAP5
DNA2 DNAJA1 DNAJC9 DSCC1 DTL DTYMK DUT EBP EFHD1 EFNB2 EIF1AY EMP2 ENDOD1 ESPL1 EXO1 FAM111A FANCI FASN FBXO9 FEN1 FKBP1B FN3KRP FOXM1 FSD1 GAS2L1
GGH GINS1 GINS2 GLO1 GMNN GPER1 GSTM3 GTSE1 H2AX H2AZ1 H4C3 HELLS HJURP HOXC6 HPGD HPRT1 HS3ST1 HSBP1 ICMT IDI1 IFI44L IFIT1 IFT25 ISG15 KANK2
KIF11 KIF18B KIF4A KIFC1 LAGE3 LIG1 LSM3 MAD2L1 MATN2 MCM10 MCM2 MCM3 MCM4 MCM5 MCM6 MELK MICB MKI67 MPC2 MSMB MXRA7 MYBL2 MYCBP NAT1 NCAPD3
NCAPG NCAPG2 NCAPH NDUFB3 NME4 NPY NPY1R NR2F1 NR2F2 NREP NUP85 NUSAP1 OIP5 ORC6 PCLAF PCMT1 PCNA PGAM1 PHB1 PIN1 PKMYT1 PLEKHJ1 POLA2 POLE2 POLR2L
POLR3K POP4 PPIF PPIH PRC1 PSMC3IP PSMD2 PSRC1 PTP4A2 RAB1B RAB3B RAD51 RAD51AP1 RAD54B RANBP1 RBBP7 RFC3 RFC4 RFC5 RGS4 RNASEH2A RPA3 RPS4Y1 RRM1 RRM2
RUSC1 SELENOT SERHL2 SFTPA2 SHCBP1 SIVA1 SKIC8 SKP1 SLBP SLC25A14 SMC2 SMS SNRNP25 SNRPA1 SNRPB SNRPD1 SPAG5 SPC25 SPDEF SRSF2 SRSF3 STMN1 STRA13 SUV39H1 TCF4
TCN1 TFAP2B TFDP1 TK1 TMEM106C TMEM14A TMEM164 TMPO TMSB15A TMSB15B TNFSF10 TPX2 TRIP13 TRMT5 TSPAN13 TSPAN8 TUBA1A TUBA4A TUBB TUBB2A TUBB3 TUBB4B TUBB6 TYMS UBE2C
UBE2N UNG VRK1 ZWINT
